Organism: Homo sapiens
Source: Harmonizome dataset NIBR DRUG-seq U2OS MoA Box Gene Expression Profiles
Set type: drug perturbation
Association: gene-drug perturbation associations by differential expression of gene following drug perturbation
Measurement: gene expression by RNA-seq

Increased expression (6):
RPL34, TIMM8B, CCT5, UFD1, BEX2, PSMA7

Decreased expression (5):
USP11 POLL MYH9 REXO2 GAS6

Gene set: BD-83-UC82_0.1uM
Dose=0.1uM, 7-((R)-2-((1S,2S)-2-(benzyloxy)cyclopentylamino)-1-hydroxyethyl)-4-hydroxybenzo[d]thiazol-2(3H)-one, ADRB2 gene stimulator;ADRB2 agonist targeting ADRB1, ADRB2 (Novartis, 11647002)
Link: https://pubchem.ncbi.nlm.nih.gov/compound/11647002
